# Redirect Phagocytosis Non-Professional Phagocytes GSE89049 1

Organism: Homo sapiens
Source: Enrichr library RNAseq Automatic GEO Signatures Human
Set type: genes differentially expressed between conditions of a GEO RNA-seq study

Up-regulated or higher (250):
SAMD9, RBM39, EPAS1, RBM15, SIX1, IKBKE, ELF3, CXCL10, STEAP2, HCAR3, SAT1, KRT6B, GBP4, PALM2AKAP2, CSTF3, PIK3R3, DNMBP, MYC, SHISA2, KLF4, CXCL11, PITPNC1, OASL, TLR2, RBMS1,
IFIT2, DRAM1, NAB1, PRPF38B, GBP5, PRELID3A, CSF3, PIM3, PPP1R15B, STC1, ST3GAL1, TENT5A, SOX4, IL7R, IRF1, CXCL6, NFKBIZ, ICAM1, PCF11, BYSL, PLEKHA3, BCAR1, IFNL1, ATF3, CXCL3,
PCDHGB6, RELB, OLR1, CYLD, SP6, TRIM47, CPEB2, VCAM1, ZC3H12C, CCL20, DUSP16, JUNB, TRIP10, DDX60, TNFRSF10B, NR4A3, ZDHHC18, IFIH1, SLC41A2, TAB2, MYBL1, GFPT2, TNFAIP3, SLC22A5, DOCK4,
PMAIP1, VHL, IFIT1, FNDC3A, NFKBIE, MTPAP, B4GALT5, ARHGAP31, ZNFX1, DNAJA1, ZC3H12A, AHR, SIX4, SAMD4A, APOL2, PELI1, YTHDF2, PTP4A2, MAP2K3, RAB9A, SMOX, NKX3-1, RIPK2, P3H2, ZNF862,
MMP3, TICAM1, MTF1, CFB, FCHSD2, CLIC4, CEBPB, KIFC3, CXCL2, FNDC3B, IFIT3, PANX1, PLAUR, ATP2B1, HCAR2, FGF2, PELO, WTAP, CXCL1, MCL1, SMIM13, APOL6, NFKB1, CD83, NFKB2,
NCOA7, GTF2IRD2B, PTGER4, LIF, SGMS1, SMAD3, IRAK3, NFKBIA, AK6, LTB, HIF1A, TNFAIP6, GBP3, AIRIM, DDX3X, PHLDA1, RRM2, CLN5, GCLM, TRIM25, EHD1, TAP1, OAS3, TRMT5, SDC4,
SBNO2, FOSL2, MYADM, DNAJB6, CCL2, NEDD4, ZC3HAV1, SLC7A11, ADGRG6, KLF10, RBBP6, MFHAS1, TP53BP2, SRFBP1, RGMB, ISG15, SLC25A37, RIGI, BIRC3, RAD18, GCH1, NFKBIB, SOCS3, GATA6, ETS2,
SRXN1, RASSF1, HBEGF, TNFAIP2, ISG20, IL1RN, NR3C1, KLF6, HERC5, DKK1, RP11-443P15.2, SERPINB9, BBC3, GADD45A, IFNGR1, TRAF2, TGFB2, F3, SOD2, CXCL8, EREG, PTPRE, TRAF3, IER5, TNFAIP8,
DTX3L, PPIF, FBXO30, SEMA4B, PML, PTX3, PI3, IFIT5, NOCT, NUFIP2, SLC39A14, CDV3, HERC6, CDC42EP2, TRIB1, TNIP1, PLK2, TNPO1, HERC4, CX3CL1, BTG3, NUAK2, B4GALT1, CLDN4, ID1,
ACOD1, IL6, HIVEP2, LACC1, NINJ1, WWC1, IFI44, SHB, ACSL4, EFNA1, TRIM16, BIRC2, CEP83, RSRC2, NR1D1, IER3, MIPOL1, TRIM26, DTX2, IRAK2, EXOSC9, TANC2, EHBP1, NAMPT, ITPKC

Down-regulated or lower (250):
RNF41, SESN2, CEP250, HROB, RELL2, CEP68, ZBTB3, AL513412.1, MARCHF8, FLRT1, IMPACT, DHRS4L2, SLC22A17, RBM5, FAM86JP, DHX32, MAVS, SESN3, SELENBP1, XYLT2, IFT70B, TNRC18, FAM86B1, H4C14, RP13-1032I1.10,
AMT, PPFIA3, WNT3, MBD6, ZFYVE26, LRRC37BP1, LRRC37B, RETREG3, YEATS2, TSPYL4, CHRFAM7A, ANXA2R, FAM86EP, CYB561D1, IGF2BP3, POLL, RP11-347C12.1, GID8, STAT6, ENO1P4, LRRC37A4P, SPDYE16, PER1, PAQR8, HIF1AN,
LURAP1, AKNA, NUMA1, POLDIP3, SCRN1, MLLT6, DHRS11, CPT2, DOCK3, ZBTB47, ARHGAP1, SZT2, TSPAN10, GATD1, CAPN5, STXBP2, ACTR1B, QARS, PTGR3, MAP1A, CTC1, NEU3, TOE1, RANBP10, TECPR2,
PALB2, SPAG8, ZNF687, NBR1, FAM114A2, PPIL2, CNPPD1, NRROS, TTPAL, CYREN, SMARCD2, NRIP2, CABYR, AL513122.2, CTDSPL, ZKSCAN8, MRPL10, TNRC6B, FOS, SP1, ARFGAP2, AARS1, DLG4, OXLD1, CDAN1,
NBPF1, FAM217B, MTMR4, AURKB, GRIPAP1, PELI2, DUXAP9, TUBGCP5, DOLK, RPUSD3, ELMO2, ZNF815P, DCAF16, RP11-500M8.7, ASH2L, CCDC134, DPF2, ZNF525, ATF7IP, ZNF18, ALOX12, ZNF160, PDPR, ADAT1, CDC16,
TOB1, CEP120, TMCO6, PNPO, SMARCC2, TSTD2, ZFR, CDC37L1, TRPV1, MADD, VIPAS39, CNOT6L, SLITRK6, LINC00674, SELENON, JMJD1C, ARAP1, CCDC30, SLFN13, UBTF, MXI1, ZNF445, RAB3GAP2, INKA2, ZNF627,
CCNG2, PEX11B, DNMT3B, DBF4B, PI4K2A, RP11-111K18.1, OXA1L, AP003419.11, IVNS1ABP, FANCD2, ZNF20, RNF125, CNTRL, TFCP2, EIF4B, TRIOBP, CDKN2B, ARMCX5, FYCO1, THRAP3, MMS19, RAD51D, CES2, ZSWIM1, RPS3,
FNBP1P1, EZH1, PLCG1, NVL, GTF2IRD2, ATOSA, ZNF177, POLR2M, SALL2, SDAD1P1, EEF2, EIF4A2, ZNF670-ZNF695, BLTP2, MICOS10-NBL1, POFUT3, PARP11, COQ8A, S1PR1, CTD-2132N18.3, F2R, ZNF587B, RTL10, ZKSCAN1, SLC2A8,
EEF1A1, VPS33B, LYSMD4, TIRAP, AC007192.4, TP53INP1, PIGM, ARL17A, CCDC97, SMARCA2, PROB1, TLCD1, PIAS3, DDX42, RETSAT, NDST2, ESPL1, KIF2C, RP11-458D21.5, PLEKHB1, IRAK1BP1, KIF14, WDR81, VAMP2, ZFP90,
FZD2, ZSWIM3, CTSB, AC092835.2, GPHRA, ANKZF1, ZNF619, MRPL2, MBTD1, EEF2KMT, NCAPD2, KDM3B, YPEL2, PRAG1, SLC16A13, SEMA4F, GPCPD1, CCDC180, SLC16A5, ANKFY1, PTPRU, TPCN2, AC112497.1, GGA3, TSC22D3

Study: GSE89049
